BRD-A39093044_2-[(chloroacetyl)(3-methoxyphenyl)amino]-N-(2-phenylethyl)-2-thien-2-ylacetamide_HT29_24.0_h_10.0_um
Homo sapiens, Harmonizome dataset LINCS L1000 CMAP Signatures of Differentially Expressed Genes for Small Molecules

Set type: small molecule perturbation
Association: gene-small molecule associations by differential expression of gene following small molecule perturbation
Measurement: gene expression by L1000 assay

Increased expression (130):
SCGB2A2, GPC1, BDKRB2, IDO1, VEGFA, SLC3A2, ARL4C, AKR1B10, LAMB3, ABCA1, RRAGC, SPSB1, NUCB2, MMP3, UPP1, CBR3, OS9, EPAS1, MMP10, ATP6V1C1, PCSK1N, ACKR3, ZNF165, MT1M, DST,
OSBPL1A, TMEM41B, THBS4, AKAP13, EPCAM, WARS1, TIMP2, F2RL1, G0S2, SNAI2, DEFA4, F11R, KRT6B, RRBP1, WDR45, XIST, JAG1, IGF2R, NEAT1, TFAP2A, SLC16A6, SCGB1D2, SLC7A11, TPP1, AHNAK2,
CD163, KRT16, ABCG2, IGFBP6, DDIT3, TRIM36, UCHL1, CDKN1A, ZNF423, CD24, GULP1, RGCC, PLPP3, KRT6A, CADM1, PERP, INSR, ADM, LGALS3, GCLC, HSPA6, ATP6V1G1, KRT14, HBP1, SDC2,
HMOX1, SFN, NGRN, BEX4, IGF2BP3, STC1, CCL8, SQSTM1, AMDHD2, DEPP1, CD74, NMRK1, SCGB2A1, KYNU, PI3, S100P, SPARCL1, ATF3, CTSL, TACC2, SMAD3, DSP, DUSP5, AKR1C2, INHBB,
WIPI1, CD9, MAFB, PEG3, DHRS3, FOSL1, NTRK2, KRT5, PCOLCE2, 1060P11.3, S100A9, ABCB6, NT5E, SMOX, BAG3, SERPINB2, S100A8, IL1R1, GABRP, SYNM, ISG20, MIR22HG, FGFBP1, NPC1, PBX3,
EZR, AKR1C1, DNAJB2, PTN, MAP1LC3B

Decreased expression (192):
ACAA1, ACSF2, ADH5, AKAP7, AKR1C3, ALOX5, AMD1, ARL6IP5, ARPP19, ASF1B, ATF1, ATP8A1, AURKA, BDH1, BDH2, BIRC5, BST2, C2CD5, CCNA2, CCNF, CDCA4, CDH2, CDK1, CENPA, CENPU,
CHCHD7, CNP, COA1, CRIP1, CRYZ, CTPS1, CTSH, CYB5A, DCK, DCXR, DDX3Y, DENND2D, DLEU1, DLGAP5, DMAC2L, DPYSL2, DTL, DUT, EED, EIF4E, ELAVL1, ELF3, ENPP2, ERBB2, ERBB3,
EZH2, FAM111A, FAM13A, FBXO5, FEN1, G3BP1, GATA2, GINS2, GLUD1, GMDS, GPD1L, GRSF1, GTF2H5, H4C3, HADH, HAUS4, HMGN3, HOXA10, HPGD, ID2, IFITM1, IFITM2, IFITM3, ITGB3BP, JPT1,
KDM5D, LGALS3BP, LIG1, LOXL1, LSM2, LSM3, LSM6, LTA4H, LY75, MAD2L1, MAGEA3, MARCKSL1, MCAM, MCM3, MCM5, MCM6, MELK, MGST2, MKI67, MRPL42, MRPS35, MTHFD1, MYCBP, NAB1, NAT1,
NEDD9, NIPSNAP1, NME1, NME4, NNT, NR2F2, NREP, NRIP1, NSL1, NUP210, PAFAH1B3, PAICS, PARP2, PATZ1, PCGF2, PCLAF, PCNA, PCP4, PDGFC, PDLIM5, PIK3C2B, PIK3R1, PIP4K2B, PLAC8, PLK1,
PLK4, PLSCR1, PON2, PPP2R3C, PRDX2, PRIM1, PRKCA, PSIP1, PSMB8, PSMG1, PTGDS, PTTG1, PUF60, PXMP2, RAB4A, RACGAP1, RBBP4, RFC3, RGS2, RPA3, RPL31, RPS4Y1, RRM2, RRS1, SAP30,
SCNN1A, SCP2, SEPHS1, SEPTIN11, SKP2, SLC27A2, SLC27A5, SLC44A4, SMARCD2, SMARCE1, SMC2, SNRPF, SORD, SORL1, SOX4, SPARC, SRSF3, STMN1, SUCLG2, SUV39H1, TACC3, TARBP1, TFF3, TIMM13, TLE1,
TMEM109, TMEM14A, TMEM47, TMEM97, TMPO, TOP2A, TPX2, TRIM14, TSEN2, TSPAN8, TYMS, UBR7, UGT2B28, USP1, VOPP1, VRK1, WFDC2
